TRPV1
Homo sapiens, Harmonizome dataset LINCS L1000 CMAP CRISPR Knockout Consensus Signatures

transient receptor potential cation channel, subfamily V, member 1. Capsaicin, the main pungent ingredient in hot chili peppers, elicits a sensation of burning pain by selectively activating sensory neurons that convey information about noxious stimuli to the central nervous system. The protein encoded by this gene is a receptor for capsaicin and is a non-selective cation channel that is structurally related to members of the TRP family of ion channels. This receptor is also activated by increases in temperature in the noxious range, suggesting that it functions as a transducer of painful thermal stimuli in vivo. Four transcript variants encoding the same protein, but with different 5' UTR sequence, have been described for this gene. [provided by RefSeq, Jul 2008] (NCBI Entrez Gene Database, 7442)

Link: https://ncbi.nlm.nih.gov/gene/7442
Set type: gene perturbation
Association: gene-gene associations by differential expression of gene A following perturbation of gene B
Measurement: gene expression by L1000 assay

Increased expression (250):
FGFR3, GATM, SELENOP, EIF1AY, KDM5D, CA2, DCK, IMPA2, NRN1, ASCL1, HMGB1, CPVL, TMT1A, PRDX2, MAP7, SLC27A2, CCNA2, GINS1, DLGAP5, DIRAS3, BCL11A, PAK1, CXCL14, ZBTB18, HOXC6,
SORL1, ELANE, SLC37A4, FCER1A, GCA, SLC3A1, SLC2A4RG, ITGB3BP, MNDA, DCXR, DUT, NUCKS1, AUTS2, B3GNT1, KIF20A, TFDP1, RCN2, MS4A3, MCM6, ACAT2, FBXO3, DHFR, FTO, RFNG, NTS,
FBXO5, PARM1, COL4A5, CPA3, RPA3, LMNB1, SLC6A8, HMGB2, LIG1, BBOX1, RNF167, LBR, KIF15, SRRM1, PER3, POLE2, TENT5C, ENPP4, PCYOX1, SLC16A1, PTPRN2, ACE2, TRMT5, RPS4Y1, GANAB,
PTPRZ1, TXNIP, OLFM4, F13A1, CDC20, CST3, ALDH6A1, ZNF204P, ZNF652, NUSAP1, TSPAN5, ITPR1, PSRC1, ENC1, FAR2, KLHL23, RNASE2, SRSF1, HDAC6, ACSM3, UNC13B, TMX1, CYFIP2, ASPM, GLUL,
RRM1, ZNF124, RNASE1, KHK, LANCL1, PEX3, HNRNPA3, SRP9, TFF3, SEPHS1, RSBN1, PIN1, NR3C2, PRKDC, CCNF, KRT1, PLPBP, HADHA, CCNE2, NTRK2, PDHX, PDZK1, ADAM28, MFHAS1, IL17RB,
APIP, FZD5, HELLS, CRLF1, RNF138, OLFM1, SNRPA, BEX1, FCGBP, PRTN3, HAT1, DDX3Y, NCAPG2, SLC26A2, ZNF274, PRC1, CNTNAP2, OIP5, BCL2, TNFSF13B, RLIG1, EIF4G1, NQO2, SLC4A4, LRP2,
CLEC10A, AOC1, TMEM106B, GPR37, TCFL5, PDIA3, ID4, NEK4, MMP12, THAP12, HS3ST1, CANX, CYP26A1, AQP1, ACYP1, ARG1, CALML4, TOP2A, PDK1, DDHD2, ADD3, FAM3C, FOXC1, MAP2K6, RAD23B,
DMAC2L, GCK, AMACR, DHRS11, EGLN3, NUDT21, CDCA4, GET1, LTBP1, TIMELESS, ABHD10, TSPAN6, VANGL1, XPO7, NIPSNAP2, H1-10, MPO, MTHFD1, KHDRBS3, LSM2, CASP2, LORICRIN, TMBIM4, SERPINI1, IGFBP5,
TDP1, NRGN, PSIP1, CBR4, PRIM1, SUB1, FASN, BPHL, EPHA4, PRRG4, RESF1, ECI2, CCND2, EXOC5, NEMP1, SCAMP1, MCM2, SATB2, HMGCR, CLC, CDC42, GPSM2, SLC15A2, PLEKHA1, CDK14,
UFL1, SAXO6, ATG5, SLC17A3, TOX3, RBBP4, PLPP3, DBF4, SIRT3, LEFTY1, POT1, AZU1, ZCCHC10, GNAQ, CFD, NBPF10, SKIC8, TIPRL, GLO1, KIF1B, NAA15, LIPT1, SMC2, RMI1, APPL1

Decreased expression (248):
HSPA1A, KRT7, CDKN1A, HSPB1, CXCL8, ATF3, CHAC1, TM4SF1, IFI27, MX1, ECM1, LCN2, IER5, HMOX1, ISG15, GPRC5A, AKR1C2, XIC, LGALS3BP, PLK2, FTH1, HSPB8, TNNC1, DKK1, CTSL,
C3, VEGFA, GADD45A, CYP1B1, H2BC12, KRT19, MMP7, CXCL2, AMIGO2, CKM, IFI6, C1S, MYBPC1, CCL20, INHBA, MGLL, FN1, KLK11, RND3, AKR1C1, TGFBI, MVP, CRYAB, THBS2, IFI44,
IL32, SQSTM1, IRS1, MLPH, IFIT3, SIK1, SPON2, DYNLL1, MLLT11, BIK, AKR1B10, INPP4B, TNFRSF10B, CEL, CCN2, HSPA6, KRT8, ABHD4, SRPX, EEF1A2, ASS1, ELF3, GABRP, IFIT1, DSP,
KYNU, TUBB6, CEMIP, CRISPLD2, G0S2, SMAD3, TFPI2, KRT23, KRT18, SERPINB2, ISG20, MMP1, TIPARP, GBP2, PRSS23, SERPINE1, GPNMB, H2BC5, PLPP2, PDLIM5, ETFB, RTN2, TNIP1, S100P, TAX1BP3,
CEBPB, KLHL41, COL6A3, SYNM, PHLDA2, NRCAM, FHL2, S100A11, EGFL6, IL1RN, MIR22HG, FGG, MAGEA3, S100A10, TNNC2, DCN, POLDIP2, MMP19, MYL1, TUFT1, KLK10, FGB, ANXA1, DES, NEU1,
SLPI, MX2, GPX3, LAMB3, SGK1, UBE2L6, MYL2, S100A4, ROBO1, AMOTL2, TRIM16, SLN, MET, AOPEP, IFI35, IFI44L, RPS27L, AKR1B1, VGLL4, TTN, MFAP5, RELB, MEIS1, LAMB1, RFTN1,
VNN1, MYOT, TPM1, FABP4, NUPR1, TNFRSF12A, PARP12, GULP1, LUM, NR4A1, MYOF, ACTA1, MITF, MB, EPHA2, CD55, IL6, KRT14, AK1, IFI30, RGS4, GNG11, PDE4DIP, TFRC, CYTH1,
EMP1, ITGAV, SPOCK1, HSPH1, DNAJB2, IKBKE, H1-2, PPP1R15A, NNMT, CFB, TNNI2, LRRC15, OXTR, COL15A1, GEM, FILIP1L, PFKFB3, TIMM17B, NPC1, KLF6, GCNT3, SCGB2A1, ZMAT3, PLK3, LMCD1,
CSRP3, SERPINB1, IFRD1, PERP, HERC6, RAMP1, JMJD6, CXCL10, IRS2, SMPX, MXRA5, TNFSF9, EGR2, GNAS, OSR2, LIMCH1, MOXD1, PLAAT3, APOD, CXCL1, SLC7A11, MUC16, CTSB, NAMPT, IL1R1,
TM4SF4, CYP4B1, RAB9A, AHNAK2, OASL, PHLDA3, PSCA, ZFPM2, TNFAIP3, EFNA1, VEGFC, ANXA2P2, KRT15, STC2, JUNB, H2AC6, PEG10, PLEKHM1, THBS4, SLC2A6, TNS3, HOMER1, MYL11
